# BRD-A00420644_-666_HEPG2_6.0_h_10.0_um

Organism: Homo sapiens
Source: Harmonizome dataset LINCS L1000 CMAP Signatures of Differentially Expressed Genes for Small Molecules
Set type: small molecule perturbation
Association: gene-small molecule associations by differential expression of gene following small molecule perturbation
Measurement: gene expression by L1000 assay

Increased expression (44):
- 1060P11.3
- ABHD4 (abhydrolase domain containing 4, N-acyl phospholipase B)
- AKR1B10 (aldo-keto reductase family 1 member B10)
- ARF4 (ARF GTPase 4)
- CAMK2N1 (calcium/calmodulin dependent protein kinase II inhibitor 1)
- CITED2 (Cbp/p300 interacting transactivator with ED-rich tail 2)
- CXCL8 (C-X-C motif chemokine ligand 8)
- CYP1B1 (cytochrome P450 family 1 subfamily B member 1)
- DKK1 (dickkopf Wnt signaling pathway inhibitor 1)
- DNAJB9 (DnaJ heat shock protein family (Hsp40) member B9)
- EGR1 (early growth response 1)
- EGR2 (early growth response 2)
- EGR3 (early growth response 3)
- EMP1 (epithelial membrane protein 1)
- EREG (epiregulin)
- ESR1 (estrogen receptor 1)
- ETS2 (ETS proto-oncogene 2, transcription factor)
- FAS (Fas cell surface death receptor)
- FBXO11 (F-box protein 11)
- FOSB (FosB proto-oncogene, AP-1 transcription factor subunit)
- FOSL1 (FOS like 1, AP-1 transcription factor subunit)
- FOSL2 (FOS like 2, AP-1 transcription factor subunit)
- HMOX1 (heme oxygenase 1)
- IER3 (immediate early response 3)
- IL1R1 (interleukin 1 receptor type 1)
- JUN (Jun proto-oncogene, AP-1 transcription factor subunit)
- KLF4 (KLF transcription factor 4)
- LIMA1 (LIM domain and actin binding 1)
- MAFF (MAF bZIP transcription factor F)
- MMP1 (matrix metallopeptidase 1)
- NUDT4 (nudix hydrolase 4)
- PPP1R15A (protein phosphatase 1 regulatory subunit 15A)
- RALB (RAS like proto-oncogene B)
- RGCC (regulator of cell cycle)
- RIPK2 (receptor interacting serine/threonine kinase 2)
- RNF167 (ring finger protein 167)
- SERPINE1 (serpin family E member 1)
- SHROOM2 (shroom family member 2)
- STS (steroid sulfatase)
- STX1A (syntaxin 1A)
- TRIM16 (tripartite motif containing 16)
- WNT5A (Wnt family member 5A)
- XIST (X inactive specific transcript)
- ZFP36 (ZFP36 zinc finger CCCH-type)

Decreased expression (21):
ALCAM, CCL19, CFB, CLU, COL2A1, EFR3A, EIF1AY, FGB, GPC3, KCNJ16, LDHB, LGR5, MAGEA3, MAGEA6, MXRA7, NUP210, PIP, PTGIS, RARRES1, TNNT1, TUBA1A
